Non-Genetic Involving B4 Paxillin GSE155605 3
Homo sapiens, Enrichr library RNAseq Automatic GEO Signatures Human

Study: GSE155605
Set type: genes differentially expressed between conditions of a GEO RNA-seq study

Up-regulated or higher (250):
ARHGAP1, NACC2, RCN3, BID, SEC24D, CDC42BPG, LYPD3, NHERF1, EIF2AK3, FAM217B, C3, RP11-598P20.5, DGCR2, CACNA1I, ARHGAP23, FGD4, SIPA1, NIPAL3, SEMA4C, CPTP, MKNK2, RIMS3, SH3BP2, CPNE2, ORAI2,
ULK1, PRR5L, SLC38A7, B3GNT3, TMED7-TICAM2, STAP2, ENPP4, TOLLIP, ARID3B, XBP1, DYRK2, PRSS8, IQANK1, GMPPA, ABCB8, NEU1, SLC39A7, RASA3, CLEC16A, CPM, SLC35H1, TMEM184A, TMEM127, PITPNM3, PPP1R3B,
KRT78, KDELR2, ARHGAP20, TSC22D4, MTHFR, DAP, SLC67A1-AS, B3GNT9, ANKRD35, VASN, CGNL1, CANT1, ADM2, LGALSL, TMC8, ORAI3, C1QTNF6, PROM2, KLHL30, ZBTB7A, CEACAM1, TMEM263, CYP1B1, ARFGAP1, BACH2,
TGIF2, PAK6, LRP10, SYT7, PPM1F, TOR4A, KDELR3, CREB3L1, NHLRC3, EVI5L, GOLGA3, PLPP3, FAM222B, PPARD, FOXN1, LRRC58, WEE1, MCFD2, GPR153, CHPF, STK40, MEF2D, CXXC5, PTAFR, CAPN5,
SYTL2, SLC35E1, TET3, SYVN1, SUSD6, CTC-360G5.8, SH3GL1, LMBR1L, IL7R, TMED9, ATOSB, KHNYN, TMEM167A, TSC22D3, CH507-42P11.8, PLPPR2, TOM1, PKDCC, RAP1GAP, RASA4, GPR157, FNIP2, PRRC1, RAP2C, TCEAL9,
SLC17A5, BMF, RP11-574F21.3, CH507-9B2.1, SELENOW, RETREG1, CTC-435M10.3, FGF19, ARRDC4, EPN3, SLC35A2, PCLO, ARID3A, C4A, CCDC69, TMPRSS4, CD68, EEIG1, PLCD3, BTBD3, IL6R, TTC39A, SERPINH1, PLEKHA2, CHST2,
LIMK1, LGALS9C, FBXO2, TK2, INPP5F, MAP3K6, SLC5A1, ZBTB20, AKR1B15, TNRC6C, LRRC3, ALS2CL, TMEM214, PPARA, ANGPTL2, SLC37A2, NDEL1, ZNF385A, PBX2, PLEKHA1, GOLT1B, PTK2B, TXNIP, AC104532.2, SEC24A,
TTC22, LY96, CKAP4, TMEM53, ZDHHC18, BICDL1, LHFPL2, BRPF3, STAT3, UCN, IL1R1, DMPK, NAGK, QPRT, FAM114A1, MUC21, ZBTB43, AP000936.1, MAGED2, TMEM65, YIPF2, NEK6, JARID2, TSKU, LGALS9B,
FRMD8, SLC38A12, FKBP14, EPG5, KCTD21, SAR1A, STARD10, FURIN, CHFR, ZSWIM4, PITPNM2, LYSMD3, CPZ, RRBP1, TECPR1, PYCR1, DENND2B, PDZK1IP1, CDS1, SIX2, EHD1, NINJ1, RASA4B, MOB3C, MAB21L4,
NECTIN4, NCOR2, C2CD2, PLAG1, LRP4, KCNK6, SMIM5, IGSF3, HERPUD1, PDE4DIP, FUT3, SDC3, GLIS2, ST3GAL4, WIPI1, SYNGR2, ZCCHC3, RORC, C17orf107, RAB7B, APAF1, CGN, SLC31A1, GOLGA7B, CLIC3

Down-regulated or lower (250):
DENND6A, GIPC2, HSP90AA6P, DCBLD2, ZNF32, PBRM1, LPCAT2, DCUN1D1, AURKAP1, VPS36, DNAJC14, ATAD2, NUDT15, GNG12, GFPT1, SF3B6, STIL, THAP12, COQ5, TWF1, PSIP1, HNRNPR, PPP2R5E, PAICS, LEPR,
FAM20B, DESI2, TDRD9, TSN, AURKA, TLNRD1, BPNT2, TTC33, OBI1, TEX15, TRDMT1, HOOK1, PRKAA1, ERLEC1, SENP5, NF1, ATP6V1A, RYBP, TMEM181, PAK2, S100A10, SHLD2P1, DGKE, STK17B, CDC73,
OGFRL1, CCP110, HPS3, LEPROTL1, KIF23, HMGN3, AAGAB, ALDH1A3, MMS22L, MAGT1, VPS50, ADAM17, RGPD6, BROX, PDE3B, PPIP5K2, PGM2L1, FAABTP, MTAP, MYBL1, IRS1, RP11-124L9.1, NEDD1, ARL6, ZNF850,
EXOSC1, MARS2, TMEM38B, RPIA, HERC5, UGT8, PPARG, ARK2N, MRPS10, GCH1, ELK3, JCAD, CASP3, SLC39A10, RMI2, SYPL1, GPR107, DENND11, LMNB1, C10orf88, SLC25A30, HSPA13, MZT1, KATNAL1, YTHDC1,
TBL1XR1, ZDHHC21, PCGF5, UBE2E3, ATP6V1C1, SLC71A2, GATAD2A, LRP12, FAM117B, LNPEP, AGL, G3BP1, SHLD2, CHAF1B, WWP1, IFIT1, MAT2B, CNTN1, BIVM, TCTN3, CBR4, TIMM17A, STT3B, STMN1, NUP43,
H2AC18, SMAD1, YAP1, PTMA, RELL1, PCNX4, SHQ1, PARP1, VDAC1, GPR160, SAMHD1, TBX18, PRKD3, AFF4, DCAF16, EYA4, CCNA2, MCM10, DPY19L4, CLOCK, EDEM1, CALU, ZNF28, FECH, CTDSPL2,
NDRG3, KDM1B, NRIP1, PIGX, KIF14, PICALM, CNOT1, C18orf54, ZNF101, RCN2, ZNF677, DOCK5, TEX30, TMED2, ARL6IP6, CDC50A, NLN, MBLAC2, ZNF114, TARBP1, ZNF468, SRSF3, RBMX, SSB, STRN,
NIN, NFYB, CAVIN2, EZH2, FUS, DDX46, PXN, SERTAD2, ARPC1A, DIXDC1, CCDC91, MOSPD1, RP5-862P8.2, FZD6, NXPE3, USP1, CNOT6, DDHD2, XRN2, CHCHD7, NUS1, TXNRD1, ATF1, IPO7, MMP13,
ABCD3, BUD13, TRAPPC6B, GPC6, PPTC7, VEZT, NAP1L1, HELLS, PIKFYVE, ZNF618, SLC12A2, SLAIN1, MOB1B, RACGAP1, ZNF146, RWDD4, ZBTB10, DYNLT2B, INSIG2, ORC3, ACD, SLC4A7, SPTY2D1, PRKACB, FOXO3,
PREPL, MTMR6, PPAT, TMEM170A, SHOC2, TBCA, SAMD12, DEK, SMURF2, TSPYL1, MBNL1, DBT, ANP32E, LOC102724560, ITGB4, CHML, SLC7A11, TMEM50B, STARD7, PHF6, TMEM170B, SGMS2, EEF1AKMT2, SEMA4F, NDC1
